Gene list: LJP006 MCF10A 3H-PF-562271-1.11
Species: Homo sapiens
Database: Enrichr library LINCS L1000 Chem Pert
Set type: genes differentially expressed after treatment with a drug or compound
Resource: https://clue.io/

Up-regulated or higher (50):
- AGR2 (anterior gradient 2, protein disulphide isomerase family member)
- APOD (apolipoprotein D)
- ATP8A1 (ATPase phospholipid transporting 8A1)
- C1orf54 (chromosome 1 open reading frame 54)
- C4BPA (complement component 4 binding protein alpha)
- CD99 (CD99 molecule (Xg blood group))
- CDKN1A (cyclin dependent kinase inhibitor 1A)
- CEACAM6 (CEA cell adhesion molecule 6)
- CH25H (cholesterol 25-hydroxylase)
- CHI3L1 (chitinase 3 like 1)
- COCH (cochlin)
- CXCL14 (C-X-C motif chemokine ligand 14)
- ELAPOR1 (endosome-lysosome associated apoptosis and autophagy regulator 1)
- EXOSC4 (exosome component 4)
- FGFR1 (fibroblast growth factor receptor 1)
- FOLR1 (folate receptor alpha)
- FOS (Fos proto-oncogene, AP-1 transcription factor subunit)
- GNPTAB (N-acetylglucosamine-1-phosphate transferase subunits alpha and beta)
- GREM1 (gremlin 1, DAN family BMP antagonist)
- GSTP1 (glutathione S-transferase pi 1)
- H2BC5 (H2B clustered histone 5)
- HOXB6 (homeobox B6)
- ITM2A (integral membrane protein 2A)
- LEF1 (lymphoid enhancer binding factor 1)
- LGALS1 (galectin 1)
- LTF (lactotransferrin)
- MMP12 (matrix metallopeptidase 12)
- MSX1 (msh homeobox 1)
- MUC5B (mucin 5B, oligomeric mucus/gel-forming)
- NEFH (neurofilament heavy chain)
- NFATC3 (nuclear factor of activated T cells 3)
- NME5 (NME/NM23 family member 5)
- NPTX2 (neuronal pentraxin 2)
- NPY1R (neuropeptide Y receptor Y1)
- OLFM1 (olfactomedin 1)
- PON2 (paraoxonase 2)
- SERPINA3 (serpin family A member 3)
- SERPINB1 (serpin family B member 1)
- SFN (stratifin)
- SLC15A2 (solute carrier family 15 member 2)
- SPDEF (SAM pointed domain containing ETS transcription factor)
- SPP1 (secreted phosphoprotein 1)
- TBXA2R (thromboxane A2 receptor)
- TCTN1 (tectonic family member 1)
- TFF3 (trefoil factor 3)
- TMEM176B (transmembrane protein 176B)
- TRH (thyrotropin releasing hormone)
- VGLL4 (vestigial like family member 4)
- ZNF274 (zinc finger protein 274)
- ZNF586 (zinc finger protein 586)

Down-regulated or lower (27):
TBX2 ALOX5 SERPINB2 ADIRF ACTR2 PBX3 EIF5 DUOX2 ABCA1 CBR3 ADGRG6 AURKB MMD FZD5 AKR1C1 ADRB2 DUSP6 PXDN SPINK1 MBP CREB1 ZHX2 MARCKS SOX11 CSTA
NXN DEPP1
